# PITPNA

Organism: Homo sapiens
Source: CM4AI KOLF21J CRISPRi Gene Perturbation Atlas, Harmonizome

Up-regulated genes (319):
AANAT, ACE2, ACOT12, ACP3, ACSBG2, ADAM11, ADAMTS18, AHSG, AIFM3, ALX4, AOC3, APPBP2, ARID3C, ARL9, ARMH2, ASB2, ASCL2, ATAD3C, ATP6V0D1, ATXN10, AZGP1, B2M, B4GALNT2, BCAN, BLOC1S6,
C10orf90, C11orf96, C2orf80, C6orf163, C6orf58, C8orf48, CACNA1S, CBX3, CCDC87, CCNT2, CCR9, CD22, CD36, CDCP2, CEACAM20, CEBPG, CERS3, CFB, CHRNA10, CIITA, CLASP2, CLCNKA, CLDN22, CLDN34, CLEC4D,
CLSTN1, COL11A2, COPA, CPXM1, CRYBA1, CSAG3, CSRP3, CTSB, CUBN, CXCL2, CXorf58, CYP27B1, DACH1, DEFB134, DES, DMRT1, DNAAF1, DNAH12, DNAJB13, DNAJC15, DPM3, DRAM2, DRC5, DRC7, DUXB,
EDNRB, EMP1, ENOX2, ENPP6, EPHA5, EPHB2, EPX, ESR1, EXTL1, FAM135B, FAM177B, FAM186A, FAM222B, FAM86B2, FANCD2, FRK, GABPB1, GALNT9, GALNTL6, GATA1, GATA2, GFI1B, GFRA1, GJD3, GLIPR1L2,
GLRA3, GOLGA6A, GOLGA6L10, GPM6B, GPR146, GPR171, GPR179, GPR21, GRIK2, GRIN3B, GUCY2F, H2BK1, H3C11, HAO2, HMGCS2, HNF1B, HTRA4, HUS1B, IFITM10, IGFL2, IGFL4, IL22RA2, INKA1, INSRR, INSYN1,
INTS6L, IP6K3, IQUB, ISG20, ITGB3, IVNS1ABP, IZUMO1, JADE2, JAKMIP1, KASH5, KCNE2, KCNIP3, KIAA0319L, KLF1, KLK4, KLK5, KPNA7, LAMP5, LANCL3, LCN2, LIPM, LORICRIN, LRRC36, LRRC43, LRRC56,
LSM2, LY6G6C, LYG1, LYPLAL1, LZIC, MAG, MAGED4, MAP3K7CL, MARCOL, MEIG1, MEIS2, MEMO1, MFAP5, MS4A14, MSC, MUC13, MUSTN1, MXD1, MYH7B, MYL7, MYOT, NANOS2, NEK5, NLRC3, NLRP1,
NLRP10, NOXO1, NPB, NR2F6, NWD1, OCM, OR11H4, OR2A42, OR51A7, OR6B1, OTOP2, OTUD6A, P2RY13, PARP3, PAX5, PCDHB16, PCDHB5, PCDHGA4, PDE6C, PDPK1, PDYN, PEAK3, PFN4, PHLDA2, PKP1,
PLA2G10, PLA2G1B, PLA2G2C, PLD1, PLEK2, PLK3, PLSCR3, POLR2K, POPDC2, POSTN, PPEF2, PRAP1, PROM2, PRR27, PRRT1, PRSS38, PRSS55, PRTN3, PSAP, PSG9, PTH1R, PTPN12, PTX3, PVALEF, PXT1,
R3HDML, RAET1E, RBM24, REN, RGR, RHOXF2, RPGRIP1, RRH, RSAD2, SCGN, SH2D7, SHOX2, SIGLEC7, SIM2, SIX1, SLC15A5, SLC22A14, SLC22A7, SLC25A40, SLC28A1, SLC28A2, SLC30A10, SLC35E3, SLC36A3, SLC52A1,
SLC5A1, SLC6A13, SLC6A18, SLC6A4, SLC6A8, SMIM32, SMTNL1, SNTN, SNX25, SOX1, SOX18, SPAG4, SPAG6, SPATA22, SPATS1, SPI1, SPMAP2L, SPMIP10, SPTBN5, SQOR, SRGN, SRPK2, STK31, SULT1A2, SYNJ2BP,
SYNPO, SYTL4, TAF7L, TATDN1, TBX10, TCIRG1, TCP11L1, TDRD6, TEX101, TEX13D, TGM1, THEM5, TIGIT, TLE1, TLR7, TM9SF1, TMC2, TMCO2, TMEM178B, TMEM233, TMEM275, TMPRSS7, TNFRSF10A, TNFRSF10D, TNIP2,
TNN, TPPP, TRPC5OS, TRPM1, TRPV3, TRPV4, TRPV5, TTLL2, TUBB8, ULBP1, UNC93A, VCX3B, VSIR, WDR77, ZACN, ZEB1, ZNF358, ZNF443, ZNF467
